# Glioma Stem Infected Zikv GSE114907 1

Organism: Homo sapiens
Source: Enrichr library RNAseq Automatic GEO Signatures Human
Set type: genes differentially expressed between conditions of a GEO RNA-seq study

Up-regulated or higher (250):
SDC4, NEURL3, LYST, LIF, GMPPB, ZNF654, IFITM1, DDX41, ASNS, DDIT3, SPAG4, CLIP2, OASL, AKAP17A, OPTN, PDIA4, ARHGEF2, WSB1, RELB, STARD4, CLK1, AARS1, CREM, TMED7-TICAM2, IFIT2,
NFKBIA, IFRD1, SEC24A, GOLGA5, ANKRD33B, ISG20, IFIT1, IRF1, NUCB2, RSAD2, ENO2, SH3TC1, MRC2, HLA-E, DNAJC3, CXCL10, CITED2, ANGPTL4, EPAS1, TNFAIP3, DNAJB9, BNIP3L, KLHL28, SYNE1, VGF,
ITGA5, NUPR1, PCDH1, MXD1, AFAP1, CBX4, COL6A2, IRF9, TUBE1, SLC7A11, CDKN2AIP, RGPD5, NIBAN1, SLC44A2, GBE1, PLIN2, GADD45B, HLA-C, HMOX1, SELENOK, RIOK3, HSPA5, DNAJB11, MT1X, PLEKHG5,
RAB5A, CXCL3, PCK2, NFIL3, BCKDK, LYSMD3, ETV3, CALR, RIGI, BMAL1, TPPP, GOLGB1, SPP1, TRAF1, SLC6A6, DHX58, GCH1, TRIM16, PKD1P6, NPTX1, NAMPT, OAS1, RRBP1, PARP9, KDM5B,
FICD, ALDOC, ZNF697, CA9, SMOX, PLSCR1, MEF2A, IFNB1, AKAP8L, JAG1, IL21R, RHBDF1, SH3BP5, DDX60, IGFBP3, ANXA1, ERO1B, GTPBP1, TTC39B, SEL1L, GEM, VEGFA, MAFF, RIT1, STAT2,
ERN1, APOL6, DEPP1, LGALS3, ETS1, MT-CO1, USP18, IFI44L, MKNK2, TIPARP, GTPBP2, FOSL2, RNF182, APOE, ZC3HAV1, SESN2, IFI27, CMPK2, SEC24D, TMEM41B, SEC23B, GOT1, COXFA4L2, SMIM14, HERC6,
PARP10, GDF15, HERPUD1, PTPRH, ITGA3, NUAK2, ISG15, ERO1A, RAB39B, SAMD9, MANF, ARFGAP3, LIMS1, LARP6, PPP2R5B, STAT1, NOVA2, GFPT1, AKNA, WDR45B, HSPA13, NGFR, GADD45A, IFI44, EMP1,
NFKB2, MT-ND4, TGFA, PPP1R15A, EIF2AK3, MAGT1, TXNIP, KLF10, IRF7, LIPG, CHD3, CXCL11, ATF3, YJU2B, TSPYL2, TMF1, UNC5B, KLF4, PARP14, IFI35, SCD, AKAP12, SCG2, TUFT1, RND1,
LTN1, HYOU1, PPP1R3B, IFIT3, LAMA5, BRSK1, CCNG2, IFIH1, RASSF2, CCL5, PELI1, CDKN1C, NT5E, EEF1A2, HSP90B1, HEY1, WARS1, P4HB, PGM2L1, P4HA1, CSRNP1, TUBB2B, H1-0, OAS3, ZFHX3,
FNDC3B, TRPM4, SERPINE1, CARS1, PNPLA8, OAS2, INSIG1, ZNFX1, RAET1L, BST2, PJA2, STUM, HELZ2, HES4, AXL, IFI6, NFKBIZ, ANKRD30BL, PMAIP1, TSC22D3, P4HA2, SP100, GZF1, KCNG1, RRAGD

Down-regulated or lower (250):
MRPS7, SKP2, PDCD11, POLR1G, GFM1, TRMT61A, H3C10, RPUSD1, TOMM5, RP1-34B20.21, KIAA1143, PYCR3, ATP5MJ, H2AC12, H3C14, ADGRA3, EGFR, LMNB1, UBTF, CENPV, WDR3, RAN, NME1, HNRNPF, UHRF1,
TUBA1B, NUDT11, MTARC1, TMEM33, TMA7, AHCY, HSPD1, TTF2, REPIN1, TRIP13, PRMT1, GPD1L, H2AZ2, RPL24, FAM20B, MAGEF1, HNRNPA1, SAPCD2, RUVBL1, OLIG2, GEMIN5, NUDT3, H3C15, COA4, H2BC11,
APEX1, H1-5, PARP1, MCM3, DDN, GNPDA1, H2AZ1, GOLM1, BAG1, MYC, FERMT1, PNMA8A, H2AC20, SNRPB, FZD3, H2AC13, H2AC4, ARMC6, TFB2M, H4C8, RPL7L1, H2BC18, H4C2, SYNCRIP, TUBA1A,
EXOSC4, HSP90AA1, ABCC4, NDC1, WDR35, HDC, USP13, SLC7A6, CCT3, H2AC14, SRSF3, PARPBP, PEBP1, POLR2L, LYRM2, B4GAT1, H2BC15, KLHL23, DHFR, H1-2, WSCD1, CBLN1, SPHK1, H3C2, CKS2,
EIF4E, ATP5MC1, SMARCD2, PPIA, MAD2L1, PIGW, H2BC14, PYURF, VMA21, PGAM5, COLGALT2, GAS7, H3C13, H2BC5, RANGAP1, NTHL1, NREP, LRIG1, KPNA2, TBC1D14, HSP90AB1, DHX9, ITPRIPL1, H2AC7, HSPA1B,
ADI1, GEMIN4, NIP7, SERINC5, SRSF1, ALDH1B1, SCO2, LDHB, PMPCA, TIMM8B, RPS3, H4C11, TWNK, BAG5, DHCR24, GAS1, TRMT10C, HSPA8, ODC1, TCP1, H2AC25, BLTP2, TMPO, RPL7A, LRFN4,
MRPL50, BIRC5, AKAP1, DUXAP9, CCNF, EMG1, CCDC51, SMOC1, KBTBD6, SLC7A2, H2AC8, OPRD1, RPUSD4, PSMB5, GEMIN6, ELAC2, H4C14, FEN1, NR2C2AP, TRIAP1, H2BC4, UTP20, GJA1, DUT, PRDX1,
H2BC8, PPP2R1B, STARD7, CUL4A, TCF12, BRI3BP, H2AC17, PBK, UCK2, PCNA, PHB1, EXOSC6, PFAS, H4C3, HMGN3, SLC25A15, TOMM22, LYRM7, RTL10, C1QBP, DDX5, TIMM13, POLE3, CTSV, H4C5,
SHC3, GTF2I, FAABTP, HMGB3, PTDSS1, H2BC13, EID1, UBB, UNG, H2BC17, AHSA1, CDK1, CALM2, TRUB2, IMP3, FITM2, WDR77, POLR2F, GPAM, METTL13, TMEM97, RRP1B, NOL6, SLC25A3, HPDL,
H2AC11, PRDX3, GPM6A, SERBP1, CCNA2, DIMT1, ATP5MC3, H3C12, ANAPC13, CCNB1, IFRD2, GINS2, USP22, MBNL3, H4C9, RPL34, GINS1, SF3B3, MARCKS, HSPE1, CBX5, H2BC7, PM20D2, SRPK1, RBM3

Study: GSE114907
